# GENES_CORRELATED_WITH_MYC_DEPENDENCY

Organism: Homo sapiens
Source: MSigDB 2026.2.Hs, computational perturbation signatures

Genes correlated with the sensitivity to CRISPR knockdown of gene MYC. The procedure to generate this gene set is as follows: we began by generating a CRISPR sensitivity vector using the negative relative cell viability readouts from the DepMap CRISPR screen (release 25Q3, Broad Institute) for gene MYC. We aligned this dependency data with DepMap global mRNA expression data (CCLE mRNA, release 25Q3), retaining only the 1,106 cell lines present in both datasets. The overlapping samples were randomly partitioned into a Training Set (66%) and a Test Set (34%). Using an information-theoretic association metric, we quantified the association between the CRISPR dependency target and the mRNA expression of every gene in the training set. This process ranked genes based on how closely their expression aligned with the specific gene MYC CRISPR dependency. Subsequently, we performed a gene set optimization procedure. Using varying numbers of the top-ranked genes we constructed candidate gene signatures. We then computed the association of their ssGSEA-derived enrichment scores against the CRISPR target, and identified the gene set size that maximized the association score in the training data. This procedure defined the final genetic perturbation-based gene set for gene MYC. Finally, we validated the gene set against the target in the test set to ensure it exceeded a minimum association threshold (0.20).

Members (290):
ABHD14B, ABHD3, ABI1, ACSL5, ACTL10, ADAT2, ADCK5, ADCY4, ADRB1, AGMAT, AMN, ANGEL1, ANKRD22, ANO9, ANP32B, AP1G2, APOBR, APRT, ARHGAP27, ARHGAP45, ARHGDIB, ARL11, ARRDC1, ARRDC2, ATF7IP2,
BATF, BHLHA15, BIK, BIN2, BLNK, BOP1, BTK, C10orf95, C8orf76, CALML4, CARNMT1, CASP10, CASP8, CATSPERZ, CCDC69, CCDC88C, CCL22, CD86, CEACAM5, CEACAM6, CFD, CGAS, CHCHD10, CHCHD7, CHRAC1,
CLMB, CLUH, COL9A3, COMTD1, CPNE7, CRACR2A, CRIP1, CSTA, CXCR2, CYBA, CYC1, CYP4F12, CYRIB, DDN, DDX28, DEF6, DENND1C, DENND2D, DERL1, DGAT1, DHRS4L2, DHRS9, DNPH1, DPEP2, EAF2,
EBAG9, EEF1D, EIF3E, EIF3H, ELF1, ELL3, EMB, ENOSF1, ESRRA, FABP5, FAM241A, FAM91A1, FBXL6, FCHO1, FERMT1, FERMT3, FGD2, FGD3, FOXH1, FRAT2, FUT6, GFI1, GFUS, GHITM, GJB6,
GLUD1, GNA15, GPR132, GPX2, GRK2, GSDMB, H2AC14, HAGHL, HCLS1, HDDC3, HENMT1, HGH1, HPS1, HSD17B8, HSH2D, ICAM2, IFRD2, IL2RG, IL9R, INTS13, IQANK1, IRAG2, ITGB7, KCNK6, KIF21B,
KLK1, LCK, LENG9, LETMD1, LHX3, LPAR5, LY9, LYAR, LYL1, LYN, LYPLA1, MAF1, MARS2, MBP, MCRIP2, MED30, MIA2, MLKL, MRM1, MROH6, MRPL13, MRPL16, MRRF, MTDH, MYC,
MZB1, NADSYN1, NAPRT, NAT10, NBEAL2, NCF1, NCF4, NDUFB9, NDUFV1, NET1, NINJ2, NIPAL2, NLRP6, NOB1, NOL8, NOLC1, NPIPB12, NPM3, NRARP, NSMCE2, NSMCE4A, NUDT8, ODAD1, OMA1, OPLAH,
OTUD6B, P2RX5, PABPC1, PABPC3, PIK3CG, PLA2G4E, PLCG2, PLEKHF2, PNP, POU2AF1, PPA1, PPARGC1B, PRICKLE3, PRMT3, PROB1, PRR13, PSD4, PTAFR, PTDSS1, PTER, PTK2B, PTK6, PTPN2, PTPN6, PUS1,
PYCARD, PYCR3, RAC2, RAD51B, RASSF5, RBIS, RHOF, RHOH, RHOV, RHPN1, RIDA, RIPK3, RNF125, RNF139, RPL13, RPL22, RPL30, RPL35A, RPL4, RPL7, RPL8, RPLP1, RPP25L, RPS12, RPS28,
RPS29, RPS6KA1, S100P, S1PR4, SACK1A, SACK1H, SASH3, SERPINB10, SETSIP, SFXN4, SH2D3A, SIDT1, SIGLEC10, SLC15A2, SLC16A5, SLC25A19, SLC27A5, SLC38A5, SLC39A4, SORD, SOX7, STAT6, STXBP2, SUSD3, SYK,
SYNGR2, SYTL1, TAF1D, TARBP1, TATDN1, TCIRG1, TEC, TESC, TESMIN, TFAP4, TMC6, TMC8, TMCO6, TMEM238, TMEM52, TNFRSF10A, TNS4, TOP1MT, TRABD, TRAF3IP3, TRAP1, TREML2, TRIB1, TTC22, TYSND1,
UBR5, UNC13D, UPF2, UQCRB, UQCRC2, UTP23, VAMP8, VAV1, WASHC5, YDJC, ZC3H3, ZFAND1, ZNF296, ZNF706, ZP3
